Set: LJP005 HCC515 24H-ruxolitinib-10
Species: Homo sapiens
Database: Enrichr library LINCS L1000 Chem Pert
Set type: genes differentially expressed after treatment with a drug or compound
Resource: https://clue.io/

Up-regulated or higher (34):
- ARID5B (AT-rich interaction domain 5B)
- ASS1 (argininosuccinate synthase 1)
- BID (BH3 interacting domain death agonist)
- CA2 (carbonic anhydrase 2)
- CD9 (CD9 molecule)
- CRABP2 (cellular retinoic acid binding protein 2)
- CSTA (cystatin A)
- ENPP2 (ectonucleotide pyrophosphatase/phosphodiesterase 2)
- FGFR2 (fibroblast growth factor receptor 2)
- FUCA1 (alpha-L-fucosidase 1)
- GOLGA8B (golgin A8 family member B)
- JCHAIN (joining chain of multimeric IgA and IgM)
- KRT13 (keratin 13)
- KRT19 (keratin 19)
- MAGEA3 (MAGE family member A3)
- MAN1A1 (mannosidase alpha class 1A member 1)
- MEF2C (myocyte enhancer factor 2C)
- MLPH (melanophilin)
- MT1E (metallothionein 1E)
- MT1X (metallothionein 1X)
- MX1 (MX dynamin like GTPase 1)
- NEBL (nebulette)
- NRGN (neurogranin)
- NTRK2 (neurotrophic receptor tyrosine kinase 2)
- PAPSS2 (3'-phosphoadenosine 5'-phosphosulfate synthase 2)
- PLCB1 (phospholipase C beta 1)
- PTN (pleiotrophin)
- RGCC (regulator of cell cycle)
- RPS6KA2 (ribosomal protein S6 kinase A2)
- SERPINB3 (serpin family B member 3)
- SPARC (secreted protein acidic and cysteine rich)
- TNIK (TRAF2 and NCK interacting kinase)
- TSC22D3 (TSC22 domain family member 3)
- UST (uronyl 2-sulfotransferase)

Down-regulated or lower (27):
RGS2, MCAM, LGR5, FOLR1, THBS1, ZIC1, HOXC6, SLC26A2, LUM, RPS4Y1, NNMT, UPP1, STK10, SLC37A4, MRPS16, G0S2, TNFAIP6, TAX1BP3, IGF2BP3, TPM1, PLN, TM4SF1, TXNDC9, LAPTM4B, CCL2,
ARL4C, STAT3
